# Pro-B Baf3 Tyrosine Kinases GSE111292 2

Organism: Mus musculus
Source: Enrichr library RNAseq Automatic GEO Signatures Mouse
Set type: genes differentially expressed between conditions of a GEO RNA-seq study

Up-regulated or higher (250):
Abcc1 Ablim1 Adam8 Adam9 Adgre1 Ak2 Alas1 Anxa2 Anxa6 Aqp9 Arid5a Atp1b3 Avil Axl B2m B4galt5 Bcl2a1b Bcl2l1 Bhlhe40 Bsg Bst2 Btg1 C3 Capg Ccl6
Ccl9 Ccr1 Cd274 Cd53 Cd68 Cd69 Cd74 Cd82 Cdkn1a Cebpb Cfp Cish Clcn5 Clec4d Clec4e Csf1 Csprs Ctsz D630003M21Rik Ddit4 Dmpk Dpep2 Dtx3l Dusp4 Dusp5
Dusp6 Eaf1 Edem1 Eea1 Eno1b Ero1a Etv6 F2rl2 Fam3c Fcer1g Fgl2 Fkbp1a Flnb Fosl2 Fth1 Ftl1 Furin Fzd4 Gbp2b Gbp3 Gbp5 Gbp7 Gbp9 Gfpt1 Glipr1
Grina Gsn Gtpbp2 Gvin2 Gvin4 Gys1 H2-Q4 H2-T10 H2-T22 Helz2 Hemk1 Herc6 Hif1a Hk3 Hmga1 Hmga1b Hmox1 Cpd Hspa5 Icam1 Ier3 Ier5 Ifi27 Ifi44 Ifit2
Ifitm3 Ifngr2 Ifrd1 Ift57 Igfbp4 Igtp Ikbke Il2ra Il4ra Irf1 Irf7 Irgm1 Isg20 Itgam Itgav Itih5 Itm2b Itpripl2 Jak2 Junb Jund Mpp1 Klf6 Laptm5 Lasp1
Lcn2 Lcp2 Lgals1 Lgals3bp Lgmn Lif Lilrb4a Litaf Lmna Lonp1 Lrp12 Lyn Mapkapk2 Mdm2 Megf9 Mpeg1 Msn Mtap Mtdh Myadm N4bp1 Ncf1 Ndrg1 Nek6 Neurl3
Nfe2l1 Nfil3 Nfkb1 Nfkbia Nfkbiz Nlrc5 Nucb1 Oas2 Oas3 Oasl2 Osm P4ha1 P4hb Padi2 Parp10 Parp14 Parp9 Pdia4 Pdia6 Peds1 Pgam1 Phlda1 Pim2 Plaur Plp2
Ppp1r18 Prdx5 Psmb9 Psme2 Ptk2b Rbms1 Rbpj Rbpj-ps3 Rhbdf2 Rhog Rigi Rnf114 Rnf130 Rnf149 Rnf19b Rnf213 S100a11 Samhd1 Scamp5 Scpep1 Sell Septin9 Serp1 Serpina3g Serpine1
Spp1 Shisa5 Slc2a1 Slc2a3 Slc2a6 Slc43a3 Slfn4 Slfn5 Sp140 Sp140l2 Spred1 Sqstm1 Srgn St3gal2 Stat1 Stat2 Tagln2 Tapbp Tbc1d9b Tecpr1 Tes Tgfb1 Tgm2 Tgoln1 Tgtp2
Tmsb4x Tnfrsf1b Tnip1 Tor3a Lcp1 Traf1 Trafd1 Trim25 Trim30a Trp53inp1 Uba7 Ubald2 Ubc Ube2h Ube2l6 Ucp2 Unc93b1 Upp1 Vasp Vegfa Wars1 Wsb1 Zfand2a Zfp106 Znfx1

Down-regulated or lower (250):
Herc1, Osbpl1a, Net1, Tkfc, Ifngr1, Zbtb16, Paqr8, Add3, Lbh, Muc6, mt-Cytb, Ramp1, Fasn, Gli2, Rbmx, Abcb8, Csgalnact1, Lpin2, Casd1, Acss2, Uap1l1, Dcaf8l, Usp11, Clk1, Gorab,
Plxdc1, Gss, Ccdc88a, Crebrf, Ewsr1, Rgs18, Mat2a, Runx1, Nr1d2, Creg1, Myc, Spns3, Clcn4, Adgra3, Pink1, Sord, Abca4, Gnl3, Spta1, Clk4, Srek1, Sfxn1, Ppan, Luc7l3, Kdm3a,
Hadha, Col5a1, Arfgap3, Maz, Polr3b, Ptpn14, Dus3l, Taf4b, Fhip1a, Kat6b, Tcp11l2, Crtc1, Rbm5, Xylt1, Tsc22d1, mt-Nd2, Arap3, RP23-281F13.1, Pnpla7, Ankrd16, Pdcd4, Abca1, Atp1a1, Trim28, Zfp652,
Pik3c2g, Insig1, Fam107b, Pnisr, Klhl24, Sox6, Pdzk1ip1, Atic, Acin1, Gigyf1, Flcn, Brd8, Plek, Nin, Tardbp, Far2, Srsf6, Dkc1, Mybbp1a, Mtss1, Hnrnpm, Arl4a, Cd44, Arsb, Csf2rb2,
Srcap, Scin, 2410002F23Rik, Bptf, Hnrnph1, Mylk, mt-Nd4l, Ctnnb1, Gse1, mt-Nd5, AC149090.1, Fut7, Rab38, Prodh, Smad5, Csgalnact2, Tmt1a, Gm28438, Dpy19l1, Dnase2a, Cracd, Nme7, Aff3, Plac8, Mxd4,
Ddx3x, Akap8, Maml3, Tbc1d2b, Nfix, Cebpz, Ptprcap, Bclaf1, Gab2, Dapp1, Arhgef18, mt-Nd1, Gabpb2, Srsf7, Cpt1a, Gclm, Ppat, Chd6, Heg1, Tal1, Prpf19, Svil, Prkar2b, Gtf2i, Trim58,
Nsmaf, Itga4, Slc18a2, Nadk2, Hba-a1, Gata2, Ikzf2, Cux1, Cpsf7, Sumo3, Patz1, Epc1, Pabpc4, Prkca, Zfp512b, Suclg2, mt-Nd6, Erbin, Eef2k, Ankrd28, Spns2, Cilk1, Noc2l, Tnfrsf14, Mga,
Nfe2, Pkp4, Apmap, Gria3, Rai1, Vamp8, Rnf125, Nrip1, Gm28661, mt-Co1, Igf2r, Tfr2, Ivns1abp, Gm44245, Noct, Paip2, Tap2, Ces2g, Ptprj, Nnt, Tmem131l, Srsf5, Rbm3, Srsf2, Wdr3,
Eif4b, Muc13, Ttc3, Hbb-bs, Acsl1, Abca2, Iqgap2, Myb, Slc38a6, Srsf1, Tnfaip8, Eml3, RP24-560O24.2, Gypc, Cpsf2, Gda, Sdad1, F10, Rab37, Tfap4, Cxcr4, Card9, mt-Nd4, Rsrp1, Trgc4,
Ss18, Mdn1, Mbd6, Prpf4b, Pde3b, Ubn1, Fbxo9, Pafah2, P2rx7, Angpt1, Zfp91, Dock8, Ak3, Tfdp2, Dock10, Mc5r, Myo6, Ddb1, Klf1, Gm11843, Glcci1, Parvg, Kmt5b, Mbtd1, Wdr12

Study: GSE111292
